Gene set: LJP006 MCF7 24H-alvocidib-0.37
Species: Homo sapiens
Database: Enrichr library LINCS L1000 Chem Pert
Set type: genes differentially expressed after treatment with a drug or compound
Resource: https://clue.io/

Up-regulated or higher (49):
- ARHGEF4 (Rho guanine nucleotide exchange factor 4)
- WT1 (WT1 transcription factor)
- ABHD14A (abhydrolase domain containing 14A)
- NMU (neuromedin U)
- CRTAP (cartilage associated protein)
- PLAT (plasminogen activator, tissue type)
- PDP1 (pyruvate dehydrogenase phosphatase catalytic subunit 1)
- GM2A (ganglioside GM2 activator)
- EML3 (EMAP like 3)
- MGLL (monoglyceride lipase)
- STEAP1 (STEAP family member 1)
- LIMCH1 (LIM and calponin homology domains 1)
- RGS1 (regulator of G protein signaling 1)
- PRKCB (protein kinase C beta)
- RAMP1 (receptor activity modifying protein 1)
- LDHB (lactate dehydrogenase B)
- LOC100272216
- AXL (AXL receptor tyrosine kinase)
- CCND2 (cyclin D2)
- ADRB2 (adrenoceptor beta 2)
- HCLS1 (hematopoietic cell-specific Lyn substrate 1)
- PRKACB (protein kinase cAMP-activated catalytic subunit beta)
- MET (MET proto-oncogene, receptor tyrosine kinase)
- KCTD12 (potassium channel tetramerization domain containing 12)
- GNG11 (G protein subunit gamma 11)
- RHOV (ras homolog family member V)
- IGFBP7 (insulin like growth factor binding protein 7)
- IFITM1 (interferon induced transmembrane protein 1)
- BBOX1 (gamma-butyrobetaine hydroxylase 1)
- PLAAT4 (phospholipase A and acyltransferase 4)
- HLA-DQA1 (major histocompatibility complex, class II, DQ alpha 1)
- NTS (neurotensin)
- GSTA4 (glutathione S-transferase alpha 4)
- TLR4 (toll like receptor 4)
- LYN (LYN proto-oncogene, Src family tyrosine kinase)
- TYROBP (transmembrane immune signaling adaptor TYROBP)
- CP (ceruloplasmin)
- SPON1 (spondin 1)
- P2RX5 (purinergic receptor P2X 5)
- AQP1 (aquaporin 1 (Colton blood group))
- MXRA7 (matrix remodeling associated 7)
- EPHX1 (epoxide hydrolase 1)
- CYBB (cytochrome b-245 beta chain)
- TFPI2 (tissue factor pathway inhibitor 2)
- MSN (moesin)
- GPX3 (glutathione peroxidase 3)
- BCHE (butyrylcholinesterase)
- EGFR (epidermal growth factor receptor)
- CD81 (CD81 molecule)

Down-regulated or lower (31):
ACTA1, AGR2, ATMIN, ATP1B1, BTBD3, DKK1, DNAJB1, ELANE, FABP7, FGFR2, GABRP, GATA3, GCH1, GREB1, HSPA8, KRT19, KRT23, KRT7, MELK, NET1, PCM1, SEMA3C, SFN, SLC5A6, SOX4,
TCN1, TOB1, USP22, USP7, XBP1, ZFP36L2
